Organism: Homo sapiens
Source: Enrichr library LINCS L1000 Chem Pert Consensus Sigs
Set type: genes differentially expressed after treatment with a drug or compound
Resource: https://maayanlab.cloud/sigcom-lincs/#/Download

Up-regulated or higher (243):
ABCB6 ABCC1 ABHD4 ABLIM1 ACSL1 AFG3L2 AGAP1 AK1 AKR1B10 AKR1C1 AKR1C2 AKR1C3 ALB ALDH3A1 AMOTL2 ANKRD12 APOBEC3B APPL2 ARHGAP29 ASCL1 ASS1 ATG101 ATP2B1 BAG3 BEX3
BNIP3 BPI BPIFA1 BRD4 BSPRY BTBD3 CBR1 CCDC86 CCL20 CCN5 CD244 CD55 CDKN1A CHST1 CKB CKS2 CLEC3B CORO1A CPT1A CRISP3 CRLF1 CXCL1 CXCL13 CXCL8 CYP4F11
DACH1 DCLK1 DDAH1 DEFA4 DGKD DGUOK DKK1 DLC1 DLK1 DLST DNAJB1 DNAJC12 DNTTIP2 DPYSL4 EAPP EEIG1 EGFL7 ELANE EML1 EMX2 ENPP1 EPB41L4B EPCAM EPHA2 ESRP1
FBLN5 FBXO21 FCER1A FHOD3 FOSL1 G6PD GAB2 GBE1 GCH1 GCLC GCLM GLS GPATCH2 GPRC5A GPX2 GSTM3 GULP1 GYS1 HACD1 HACD3 HK2 HMOX1 HSPA1A HSPA6 HSPB8
HSPG2 HSPH1 IARS2 IL13RA2 IL32 IMPA2 INAVA ITGAE KAZN KCTD3 KDM3A KEAP1 KIF14 KLF10 KRT19 LAPTM4B LIMCH1 LSG1 LTB MAMLD1 MAP7 MAPK1 MARCKS MAST4 MBOAT7
MCM10 ME1 MLF1 MSMB MYC MYL12B NAMPT NAV3 NBEA NBL1 NDC80 NDRG1 NELL2 NFATC3 NIT2 NKX3-1 NOP56 NQO1 NSMF NUP50 NVL NXN ODC1 P2RX5 PAGE4
PCSK1N PDCD10 PDE10A PDE4D PDGFC PELO PERP PFN2 PGD PGF PIR PLAC8 PLAGL2 PLK2 PLSCR3 PNMA1 POPDC3 PPBP PPP1R15A PRG2 PRKAR2B PRKCI PRR7 PTP4A1 PTPRM
PTPRN2 PTX3 PUS7 RAB11FIP2 RAB32 RAB5IF RAD23B RBP4 RELB RHOB RIPOR2 ROBO1 RRP15 RTN2 S100A12 S100P SEH1L SEMA4D SERPINH1 SERTAD2 SH3BP4 SH3TC1 SIRT3 SIX1 SLC7A11
SLIT2 SNX11 SPTSSA SQSTM1 STAB1 STAM STAP1 STAR STK26 STX3 SULT1A1 SUPV3L1 SYT1 TACC2 TARP TATDN2 TBL1X TCEAL9 TGFBR2 THBS1 TIMM9 TM4SF1 TMEM131 TMEM14A TNFAIP3
TRIB3 TRIM16 TRIO TSPAN6 TWSG1 TXN TXNDC9 TXNRD1 UCHL1 UGDH VEGFA VLDLR VPS28 WIF1 WT1 XYLT1 YES1 ZDHHC13

Down-regulated or lower (243):
DNAJB14 PIK3R1 SALL1 PLAAT4 TFPI2 FGF1 LSM5 TPM2 PLEKHA5 FABP4 SAMSN1 IVNS1ABP VAMP1 COL1A2 LAMP3 FGL2 AKR1A1 MT1H GOLT1B RARRES1 IFIT1 LGALS3 PLAT NPIPB3 ADAMTS1
MXRA5 RGS1 PAN2 SNX10 GRAMD1C GPATCH8 CLEC7A ATP5MC2 MSX1 PODXL GPRASP1 ATP8B1 TSPAN12 CXCL14 KAT2B C4BPA TMEM50B BLNK LGALS4 LAP3 GPC4 MT1E BHLHE41 HSD11B1 JCHAIN
OAS3 TNFSF10 CHN2 ERAP1 SYNJ1 F13A1 SH3BGRL PTPRE ANKS1A CLIC4 STAT1 ADH5 GREM1 FLT1 CYBA TNS3 MS4A4A DEFA5 RTP4 NAE1 OGFOD3 GATM FTO HPGD FOXF1
MT1HL1 DDX42 ARHGDIB IFI44 COL3A1 GPR37 TTC17 NGRN RAPGEF5 HEY1 RPS4Y1 IFITM3 TRIM38 MMP12 CD81 OAS1 ERGIC2 NT5E PRDX4 CALR CANT1 SLC75A1 LAMC2 HERC5 PTCH1
SLC26A2 POLG2 OLFM4 GUK1 OAS2 LRRC37A3 EDN3 MT1G PSMB9 CYP2J2 CXCL11 PLSCR4 ADD3 ZNF91 GM2A MX1 PTTG1 NDN GJA1 DDX60 CD1C BPGM DMD RSAD2 VSNL1
ZW10 ITPRID2 IFITM1 MAF IDO1 LGALS1 FEZ1 LMO2 REG3A SLC4A4 TYROBP MXRA7 ANO1 NDUFS7 ALDOB DEPP1 SFRP1 IFIT3 GPNMB BBOX1 GUCY1A1 IFI6 NUSAP1 XAF1 SORBS1
L1TD1 AQP9 SRGN E2F2 RWDD1 CA2 PROM1 MX2 MST1 QPCT POSTN ZNF586 HERPUD1 RGS5 CASP1 MAB21L2 IQGAP2 AHNAK2 TPBG BST2 POLR2I RRAGD KCTD12 SLC9A6 CHI3L1
FAXDC2 MT1X CD36 HERC6 FBP1 POU2AF1 CXCL10 REG1A SLC46A3 AMIGO2 ZNF331 ISG15 IFITM2 UBQLN2 KRAS EPN2 NETO2 MSN FUBP1 CTSO EIF1AY GRB14 CES3 EIF5A RBM34
GPR183 REG1B AKR7A2 PNMA8A COL7A1 IFI44L CFH ZNF652 ALCAM NPY1R ID3 PJA2 ATG3 MDK SERPINB9 SPARC PLBD1 ZNF587 IFI16 FKBP11 SLC47A1 CTSS AQP1 KMO CNIH3
A2M ST3GAL5 PDZK1 CAPG SYNM CD99 IL1RN RAMP1 SLC17A5 ZNF264 QKI TUBA1A ZNF136 IRF7 GBP1 JADE2 KDM5D IFI27

Set: KU-C103867
